# CPC008 MCF7 24H-BRD-K76079827-10.0

Organism: Homo sapiens
Source: Enrichr library LINCS L1000 Chem Pert
Set type: genes differentially expressed after treatment with a drug or compound
Resource: https://clue.io/

Up-regulated or higher (68):
AASS ACSF2 ADCY1 ADCYAP1 AKIRIN2-AS1 AKR1A1 ALDH1A3 ANAPC5 APAF1 ATOSB ATP8B2 BRD3OS C1orf56 CCL17 CDC14A CLEC16A COIL CYP2E1 DECR2 DTNA GAPDH GCLC HAVCR1 IFT20 IMPG1
INF2 ING1 IPO7 ITIH4 KAT7 KHDRBS3 KHSRP KIF17 KIF22 KNG1 KRT19P2 LDHA LGALS8 LGR4 LILRB3 MARS1 MVB12B NPAS2 NPRL3 NR4A1 NRF1 NRG1 NYX OSBPL7 PCLAF
PPFIBP2 PPIA PPP2R5B PRPF18 PRY PTGDR SEC63 SERPINA6 SHTN1 SOS2 SYNRG SYT1 TAF6 TBC1D1 TCP11L1 TJAP1 TM2D3 WASHC3

Down-regulated or lower (108):
- ABCG4 (ATP binding cassette subfamily G member 4)
- ACAT2 (acetyl-CoA acetyltransferase 2)
- ACTG1 (actin gamma 1)
- ADGRB1 (adhesion G protein-coupled receptor B1)
- ADM (adrenomedullin)
- ADRB2 (adrenoceptor beta 2)
- ADSL (adenylosuccinate lyase)
- AMZ2 (archaelysin family metallopeptidase 2)
- APIP (APAF1 interacting protein)
- APMAP (adipocyte plasma membrane associated protein)
- ARHGEF18 (Rho/Rac guanine nucleotide exchange factor 18)
- ARID1A (AT-rich interaction domain 1A)
- ARIH2 (ariadne RBR E3 ubiquitin protein ligase 2)
- ARL4C (ARF like GTPase 4C)
- ARMH3 (armadillo like helical domain containing 3)
- ATP2B2 (ATPase plasma membrane Ca2+ transporting 2)
- B4GALT3 (beta-1,4-galactosyltransferase 3)
- BACE2 (beta-secretase 2)
- BAHD1 (bromo adjacent homology domain containing 1)
- BCL6 (BCL6 transcription repressor)
- BCLAF1 (BCL2 associated transcription factor 1)
- BFAR (bifunctional apoptosis regulator)
- BLNK (B cell linker)
- BLOC1S1 (biogenesis of lysosomal organelles complex 1 subunit 1)
- BTF3 (basic transcription factor 3)
- CA12 (carbonic anhydrase 12)
- CA5BP1 (carbonic anhydrase 5B pseudogene 1)
- CACNB1 (calcium voltage-gated channel auxiliary subunit beta 1)
- CALR (calreticulin)
- CASP2 (caspase 2)
- CAST (calpastatin)
- CCT8L2 (chaperonin containing TCP1 subunit 8 like 2)
- CCZ1 (CCZ1 vacuolar protein trafficking and biogenesis associated)
- CD207 (CD207 molecule)
- CD6 (CD6 molecule)
- CD7 (CD7 molecule)
- CDC14B (cell division cycle 14B)
- CDK19 (cyclin dependent kinase 19)
- CENPM (centromere protein M)
- CEP135 (centrosomal protein 135)
- CFLAR (CASP8 and FADD like apoptosis regulator)
- CHD3 (chromodomain helicase DNA binding protein 3)
- CIB2 (calcium and integrin binding family member 2)
- CIRBP (cold inducible RNA binding protein)
- CISD1 (CDGSH iron sulfur domain 1)
- CMPK1 (cytidine/uridine monophosphate kinase 1)
- COG7 (component of oligomeric golgi complex 7)
- CPNE3 (copine 3)
- CREBBP (CREB binding lysine acetyltransferase)
- CREBZF (CREB/ATF bZIP transcription factor)
- CSTF1 (cleavage stimulation factor subunit 1)
- DCPS (decapping enzyme, scavenger)
- DDX19A (DEAD-box helicase 19A)
- DENND3 (DENN domain containing 3)
- DEPDC1 (DEP domain containing 1)
- DLEC1 (DLEC1 cilia and flagella associated protein)
- DOCK6 (dedicator of cytokinesis 6)
- DR1 (down-regulator of transcription 1)
- DRD1 (dopamine receptor D1)
- DUS2 (dihydrouridine synthase 2)
- EBP (EBP cholestenol delta-isomerase)
- ENO1 (enolase 1)
- EPB41L1 (erythrocyte membrane protein band 4.1 like 1)
- ERAP1 (endoplasmic reticulum aminopeptidase 1)
- ERBB3 (erb-b2 receptor tyrosine kinase 3)
- ESR1 (estrogen receptor 1)
- FMO2 (flavin containing dimethylaniline monoxygenase 2)
- FOS (Fos proto-oncogene, AP-1 transcription factor subunit)
- GALNT3 (polypeptide N-acetylgalactosaminyltransferase 3)
- GAPDH (glyceraldehyde-3-phosphate dehydrogenase)
- GOLGB1 (golgin B1)
- H4C4 (H4 clustered histone 4)
- HADH (hydroxyacyl-CoA dehydrogenase)
- HADHB (hydroxyacyl-CoA dehydrogenase trifunctional multienzyme complex subunit beta)
- HESX1 (HESX homeobox 1)
- HLA-DRA (major histocompatibility complex, class II, DR alpha)
- HSPA1A (heat shock protein family A (Hsp70) member 1A)
- IL15 (interleukin 15)
- IL1R1 (interleukin 1 receptor type 1)
- KDM3B (lysine demethylase 3B)
- KHDC4 (KH domain containing 4, pre-mRNA splicing factor)
- LHCGR (luteinizing hormone/choriogonadotropin receptor)
- LSR (lipolysis stimulated lipoprotein receptor)
- METRN (meteorin, glial cell differentiation regulator)
- MRPS16 (mitochondrial ribosomal protein S16)
- MTCL1 (microtubule crosslinking factor 1)
- NEDD4L (NEDD4 like E3 ubiquitin protein ligase)
- NOTCH1 (notch receptor 1)
- NPEPL1 (aminopeptidase like 1)
- NRSN2 (neurensin 2)
- OPLAH (5-oxoprolinase, ATP-hydrolysing)
- PIN1 (peptidylprolyl cis/trans isomerase, NIMA-interacting 1)
- PLXND1 (plexin D1)
- POLE2 (DNA polymerase epsilon 2, accessory subunit)
- RAI14 (retinoic acid induced 14)
- RETREG2 (reticulophagy regulator family member 2)
- SGCB (sarcoglycan beta)
- SOX11 (SRY-box transcription factor 11)
- TICAM1 (TIR domain containing adaptor molecule 1)
- TMCO1 (transmembrane and coiled-coil domains 1)
- TMEM230 (transmembrane protein 230)
- TSEN2 (tRNA splicing endonuclease subunit 2)
- TSPAN6 (tetraspanin 6)
- UFM1 (ubiquitin fold modifier 1)
- WASHC4 (WASH complex subunit 4)
- WDR83OS (WD repeat domain 83 opposite strand)
- ZNF287 (zinc finger protein 287)
- ZNF586 (zinc finger protein 586)
